Organism: Homo sapiens
Source: Harmonizome dataset GEO Signatures of Differentially Expressed Genes for Kinase Perturbations
Set type: kinase perturbation
Association: gene-kinase associations by differential expression of gene following perturbation of kinase
Measurement: gene expression by microarray

Increased expression (300):
PTCH1 FGF19 PLCB1 ACCSL MPPED1 LCN9 FOXD2 LOC100505767 STMN4 PPP1R3A SOX10 IGFN1 SCN2B DDX4 ANG FARSA TAS2R1 AANAT NPFF SGSH WFDC5 GPR137 COL20A1 B3GNT7 STYXL2
TMEM64 C16orf54 CNGA3 TMEM14A MTNR1B PAX4 TAS2R7 LAMA5 OR52D1 SACK1B IRF2BP2 SLC36A2 TSPO2 PIK3CG MRAP2 IL2RB HIP1 SCAF11 TYW3 CSMD3 CLDN16 LAT TMCO5A SELP KDM6B
SYT3 MAPKBP1 POPDC1 GPR65 IFITM5 SPATS2 PGPEP1L TAAR1 DCLK1 KLHL30 PAX5 CCR4 CCDC150 ASB8 RBM48 SLC68A1 SPZ1 CRYBA2 FUT2 ADD1 CLPS ZP2 DCUN1D3 ARMH2 OR51I1
EBF1 BDKRB1 UQCR10 IGHMBP2 CLEC3A HHIPL1 TTC29 OR1L8 FAM171A1 VILL ZNF354B TMPRSS7 PTGR1 TTBK1 CNTNAP5 SPRR3 WNT2B RAB33A ITGA11 TMED8 HDX P4HA1 OR5L2 TMEM245 KRT4
TCL1A YJU2B IMPACT ANKRD42 OR1N1 SH2D7 CRB1 CAMSAP1 CACNG1 PADI6 OAS3 SULT2B1 KREMEN1 SHANK3 ITPKB EQTN H4C9 PKP1 ASCL2 CNTRL ZNF613 FOSB RSPH14 LRRC30 TTC24
CLDN19 KLHDC8A SLC44A2 FHL3 MFNG ADRB1 PRDM9 TMEM63C CGAS COL2A1 EDNRB KDELR3 ARHGEF7 SLC9A1 GJD4 TNFRSF10A SAMD7 TRUB1 CARNS1 STK32B C16orf96 STK11IP CNOT2 HOXD10 OR4C13
KCNN4 STAMBPL1 SFRP4 OR6C74 TMC1 PEX2 ZFHX2 ZNF189 TNFRSF13C ADAMTS20 DNAJB8 OR51S1 IL6R TINAG THBS3 UBOX5 AVIL PTPRU KCNK4 SPATA20 CENATAC PCYOX1L LRRC26 PGAP6 TOR3A
GPR173 CTXN1 HTR1D TRH IRX1 RTN4IP1 SDK2 IL31RA IGSF8 ZNF839 SLC10A4 SLC29A4 GJC2 MBTPS1 SSPN CHST6 LRFN1 FGF6 HS3ST1 SLC45A2 JAKMIP2 GNB3 ABCC5 COPS7B TRPV3
TYMP OLIG3 PHYHIP MAGED2 ENOX1 MAMDC2 GANC REST COL9A3 CARD14 SYNJ2BP PDCL ZBTB22 ARID5B CLDN15 SLC46A2 ABCC9 RAPGEF5 TRPV4 FAM241A MALL ODAD3 MIER3 GK5 ST14
C2CD4B UNC45B ASB15 GRIA3 IL38 VTCN1 SLC6A17 LY6G5C CLEC4M CFAP107 ATP2A1 CCDC136 OR52R1 VPS35L SLPI SYNDIG1L PRRT4 ANGPT2 ZBTB40 PANX2 AFF3 PHC3 TC2N TGIF2 TERB1
TLNRD1 SEMA3E MRGPRG PRSS22 NPRL3 PCDHB11 KREMEN2 EFR3A NPTXR ACSS3 TMEM79 FBXL14 PIK3C2B MRGPRF NUGGC AICDA CXXC4 GALR2 ADCY8 CEP72 NEUROG1 SOX15 HEG1 TNFSF12 LRRTM3
ZNF334 ASIC4 ACE MYPN AGBL2 ADAM18 SYT2 SNCAIP PRRG4 GLIS2 VMA22 SERP2 PPP1R27 TEAD1 SLC8A2 BEND6 MYCBPAP CIMIP7 EOMES ATG4A DNAJB7 GBP5 SUPT16H MINAR2 SLC1A7

Decreased expression (300):
CTPS1, PTRH1, EZH2, KCNAB2, SLC2A5, RASA2, GUF1, LCP1, SFT2D3, EXOC3L1, TAMM41, CIMIP4, NR6A1, INHBE, CBX5, TMC2, LIMK1, AMER1, ZFP90, DNAAF11, MPLKIP, IGFBP4, CBX4, RAC1, KRT23,
MANBAL, ANKS4B, TEX261, CEP83, MED28, PRKD3, ZNRF1, XRCC1, GAD2, CEP19, SIRT7, PLOD1, HIVEP3, PPP1R14D, EFNB1, AGK, PTCD3, LYRM9, GPATCH11, GLI3, YAE1, YPEL3, ALKBH3, GRIN2B, ANKZF1,
VAV1, DAGLB, LRRC24, STAT5A, PLP2, LRRC46, PAX8, TICAM1, ZDHHC7, ADAMTSL2, BRD10, PCBP4, OOSP2, F3, BACC1, EVL, CCDC141, BRD8, PPARA, OSGEPL1, NKD1, LRRC8D, TUFM, SUGP1, DNAH1,
TNRC6A, NEIL2, GAS7, SMURF1, SCARA3, MSH2, INKA2, TNRC18, FAM20A, HMGB4, EPS8L2, IFT70B, SCYL1, NKPD1, CDH11, AGBL3, ZNF329, TCEA2, WNT9B, MAB21L4, SERPINB10, OGG1, GRIN2A, RNF126, ATG101,
C12orf42, CYP1A2, SLC35F1, MYORG, CHCHD10, OTOS, PBX3, PDCD1, MC1R, CHMP7, TGM2, MKI67, ZFYVE19, TELO2, MYH1, ADTRP, ANGPTL2, C6orf47, NEIL1, TMC5, SEMA6A, SPATA9, COL8A1, ZNF846, F7,
ARMC8, GOLGA7, ZNF560, RFX4, PEX26, SMAD5, CRYBG1, ZNF358, ENPP2, TERF2, NPNT, MAPDA, PML, PGK2, CHKB, ACTR1B, TMEM169, PLXND1, DNMT1, FREM1, ARVCF, CDK7, GPN1, SNAP47, RDM1,
GPR19, XYLT2, GRID2, ACIN1, EPHB4, BCKDHA, POLA2, AP2S1, SLC24A3, AATF, LTB4R2, SLC38A9, TBXA2R, HEATR5B, ANAPC4, LCAT, SPPL2B, LRP10, NCKAP5, NKG7, SCTR, MRPS7, GLUL, HIBADH, KCNH1,
COPRS, WBP1, CADM1, SLC25A26, CYTIP, MUS81, SOX12, ELP4, OR5V1, LAMA1, BMP4, EPS8, STX8, DIS3L2, SEMA3B, TCTA, NOA1, KLHL8, EPN2, TNFRSF11A, RGS17, GSTM5, TULP3, CDK5RAP1, HSPA12B,
JADE2, GTPBP10, RAB17, SFXN2, SLC75A1, GULP1, RRAGB, DYSF, BST1, DERL2, SLC41A1, GALT, ADCK5, TMEM132C, THNSL1, C8B, BCO2, PFN4, EDEM2, APOA2, KXD1, TAFA1, ST8SIA3, RBPMS, PYM1,
APOOL, VEZT, GRTP1, HAL, PDK2, LOXL4, TGFBRAP1, ASCC2, ZNF445, TEX264, LRP11, IFT43, MTIF3, CDC42EP3, ARAF, TBC1D7, ATF7IP, MAPKAP1, JPT2, TMEM181, SP140, WIPI1, DOLPP1, DARS2, GPX6,
DNAJC13, BBS10, ZNF627, LHFPL2, SEC22A, RBMS3, DCTN1, SCN4B, THG1L, COXFA4L3, TIMM17A, NBR1, CIMAP1B, GCN1, CYP4F8, CSPG4, CES3, SETD6, NABP2, OLFML3, SLC6A7, CTRC, UBXN2B, ROGDI, SP5,
PKD2L1, TBC1D10A, RHOJ, TECPR1, RPL15, CIRBP, APIP, ARV1, LYPD6, CARD11, ARHGEF3, LMBR1L, NEXN, SH3BP2, HYKK, ABCB10, CIRSR, NMRAL1, TTC33, SLC50A1, HOOK2, HSBP1, ACSM2A, PRMT5, SYNE3

Set: SRC_activemutant_51_GSE15815
Study: GSE15815
Link: http://www.ncbi.nlm.nih.gov/geo/query/acc.cgi?acc=GSE15815
